Organism: Homo sapiens
Source: Enrichr library RNAseq Automatic GEO Signatures Human
Set type: genes differentially expressed between conditions of a GEO RNA-seq study

Up-regulated or higher (250):
H3C1, JUNB, SH3BP2, USF2, ARID5A, UBALD2, METRNL, ILKAP, ENC1, TCOF1, SNRPA1, JARID2, SLC16A3, SH3TC1, SMAP2, PPP1R15A, AP1B1, WAS, AC010970.2, CCDC9, BCL3, CTD-2132N18.3, HNRNPUL1, CYCS, DNAJB1,
PNPLA2, DNPEP, PRKACA, GRPEL1, IFI30, BRPF1, COPE, DUSP1, SUPV3L1, CEP295NL, DNAJB12, ATP6V0C, CD83, ARHGDIA, TCIRG1, PIGA, PHC2, ALDOA, BRAT1, CAPNS1, NR1H2, ZC3H12A, SLC7A5, MLF2, PRDX3P1,
FBRS, PTBP1, PRKCSH, SOCS3, RNF103, TTC21A, SLC25A28, FOSB, ID1, CDK11B, IER2, SFPQ, TAMALIN, WBP11, BAZ2A, BTG3, KLF4, TMEM255A, PABPC1P3, MAPK7, BHLHE40, RHOG, AEN, DENND3, ZYX,
SLC43A2, PEF1, NR4A1, ADAM15, JOSD1, ASTL, PLEC, SRSF3, PLK3, NFKBIZ, ZFAND2A, NFKBIA, PLP2, HCFC1, RAB5C, ADRM1, RAD23A, RASGEF1B, MYO1F, MYO9B, LTBR, DTX4, ZNF628, TNFAIP3, TP53BP2,
AVPI1, NAMPT, LAMP1, U2AF1, ODAD4, ATF4, MRPL10, DDIT3, AKAP8, CDKN1A, CSRNP1, TP53INP2, CHMP4B, MEF2D, SMAD6, MIDN, ARAF, GAS7, YBX3, OGFR, ZNF394, SLCO3A1, MTMR14, FOS, HNRNPL,
ZNF687, H1-10, RNPS1, NR4A2, FAM53C, BAP1, HLA-F, NCKAP5L, MSN, CARD19, TOB1, PRMT2IP, TYROBP, DENND1A, SPI1, CTSD, ARRB2, GNL1, ATG2A, TUBA1A, ADGRE5, BTBD19, EMP3, AKT1S1, RBM38,
APOA2, BCL7B, DUSP10, NDUFV2, SH3D19, RSRC2, BTG1, PPP4C, ICAM1, VEGFA, VPS37B, MTCH1, PIGT, VPS11, BCL6, RELT, RELA, DDX54, DYNLT1, BRI3, CSNK1D, PEA15, ATP6V0D1, CCNL1, SHKBP1,
SRSF4, FMNL1, SGK1, NFKBID, PPP1R9B, ZMIZ1, SLC2A3, ZFAND3, XAB2, DUSP2, RIN3, MICAL2, ATP6AP1, UPP1, SLC15A3, ACTN4, TUBGCP2, IFRD1, NXF1, PIM3, RNH1, CCDC85C, ZNF385A, MAF1, TSC22D3,
TOM1, GAA, CH507-42P11.8, TLE3, PPIF, TOE1, JUND, POLR2A, HERPUD1, SLED1, DDX39A, IFITM10, SGSH, LGALS3, GADD45B, H3-3B, CXCR4, NFKBIE, JUN, CD69, PER1, RAPGEF1, SETD1A, PDE4A, PSTK,
AUP1, SLC5A6, NINJ1, ITPRIP, BAIAP2L1, RP11-2H8.4, EME1, DDX24, RBM42, EIF1, MNT, QSOX1, KLF10, TSPYL2, PI4K2A, ICOSLG, RP11-226E21.4, STXBP2, ZFP36, CBX4, S100A10, CD74, PRRC2A, EIF4A1, RGS1

Down-regulated or lower (250):
CA8, ATM, PTPN4, DTWD1, TRIM13, THEM4, ZNF230, HELB, GNPNAT1, DENND2D, THNSL1, CKMT2, RAPGEF6, TDRP, SLC5A3, ZNF137P, TBC1D31, DCAF10, C11orf65, IGIP, ZNF780B, MANEA, BRD8, USP37, NPAT,
MFSD8, AP5M1, TRIP11, TMEM14EP, SLAMF6, ALG10B, ZNF227, GATA2, IL7R, SLC13A4, STK17A, ZSCAN32, ZNF559-ZNF177, KRCC1, RP11-327P2.7, ZNF217, TRAF3IP3, KBTBD7, ZMYM1, CNST, GIN1, ZKSCAN4, ATPSCKMT, KANSL1L, MCC,
GPHRB, TRMT13, ZNF17, NHLRC2, SACS, SETD6, CARNMT1, ZNF248, RIMOC1, CCDC117, ZNF512, ZNF701, SHPRH, ZNF253, TF, GIMAP4, GRAP2, RP11-495P10.10, TRIM27, ZNF181, SLC35D1, ZNF510, CLC, LRIF1, TAS2R3,
HRH4, KMT5B, PRUNE1, KIF28P, HBA1, HOMEZ, GIMAP1, MOSMO, GPR180, CEPT1, DSEL, ZFP3, SHOC1, RBM12B, SLC26A2, SAMD3, TGDS, TRGV3, C21orf91, LRIG2, C1orf74, RIC8B, DYRK2, MTNAP1, DCLRE1A,
REXO2, SLFN5, ZNF616, SMAD9, PKHD1L1, NAPEPLD, FAXDC2, HOOK1, GTF2E1, ZNF436, SH3BGRL2, HLTF, ZNF33A, CDC14B, MSANTD2, ZNF594, NUDCD1, GIMAP7, SKP2, MTFR1, TRIB2, ZNF283, GOLPH3L, GOPC, HBB,
SUV39H2, SCYL3, RC3H2, NUP43, ZFP62, MGAT4A, ZNF235, RAD54B, PURA, TNFAIP8, ZBED8L, ZNF397, PTGDR, PLEKHA1, SMARCAD1, ZNF175, ZNF559, ZNF28, CALB1, PAPOLG, GIMAP6, WASF3, NFYB, SLC45A3, AKAP12,
ORC5, ZNF141, AC011043.1, HDC, GRIP1, ZNF45, ZNF546, KLRK1, PAQR8, TMEM263, MBLAC2, RSBN1L, LRRN3, ZNF486, ZNF585A, HEMK2, MRPS31, FASLG, TTC13, RP11-77O7.1, ZZZ3, SNAPC3, USP45, BTBD8, THSD7A,
ZNF322, GIMAP5, ZNF566, CCNA1, ANKRD46, GTPBP10, RBM45, ZNF420, INSIG2, CD200R1, MSH2, PLAG1, CLCN3, GIMAP2, TAS2R14, ACKR3, BET1, CD226, MYO5B, GIMAP8, MAK, CP, ABCD2, GVINP1, P2RY12,
SLC60A2, CH17-472G23.2, MFAP3L, ARSK, TIA1, BAG2, AKTIP, ZNF638, CYP4V2, SUPT20H, ADAM20P1, IPCEF1, DIMT1, TRGV1, RARB, ALG6, ZNF623, BTN3A2, TRPM6, CIBAR1, ZFP14, ATP8B1, MEGF11, TAS2R4, ZNF721,
ENPP3, GOLGA5P1, PDE5A, ZNF226, CEP290, STK38, CARD8, LYSMD3, JAM3, SLC24A3, ZC3H6, CBR4, DBT, WDCP, ZNF41, ZMAT1, RIPOR2, TFB1M, ZNF782, ZNF33B, KBTBD6, POLR1B, GPM6B, ZNF260, PCNX4

Gene list: Pbmcs Peripheral Blood Hepatocellular GSE120663 1
Study: GSE120663
